Gene list: CRCGN014_HEPG2_24H:H18
Species: Homo sapiens
Database: Harmonizome dataset Carcinogenome Chemical Perturbation Carcinogenicity Signatures
Description: (2-chloroethyl)trimethylammonium chloride 40.8 um perturbation at 24 h in HEPG2 (Carcinogenome)
Set type: small molecule perturbation
Association: gene-small molecule perturbation associations by differential expression of gene following small molecule perturbation
Measurement: gene expression by L1000 assay

Increased expression (653):
BACE2, ABCC5, CARMIL1, CHMP6, CXCL2, P4HTM, CSK, DYRK3, PEX11A, CCL2, EVL, CHN1, CCDC92, SIGLEC15, RPL39L, AGL, MAMLD1, ANO10, P4HA2, SPON1, LOC122526780, ZNF428, CGRRF1, CD37, FGF18,
LOXL1, NR3C1, RELB, ETV1, LRRC15, RFPL2, VPS28, GHR, NANOS3, TMPRSS6, OPRPN, INPP4B, CCNA1, CASK, PHKG2, STIMATE, DPF3, NGRN, DNM1, DYNLT3, KIT, SYNGR3, DRC11, ACTN3, MROH7,
PAX8, SLC24A4, FGF16, KANSL3, E2F2, EEF1AKMT4-ECE2, PPP1R13B, FAM90A1, RFPL3, COMP, DUSP4, HRC, CASP2, CCIN, MED31, TGFB3, TEC, CDK5R1, PTPRG, ADM2, SLC7A9, DRD4, CHRND, PDE7B, ACTL7A,
COQ8B, OMD, SCNN1D, MS4A1, USP6, ADPRH, NDOR1, MYH7, TSPO2, OR10J1, KHDC1L, AFF2, TNFSF11, MCM3, LSR, NOTCH1, GTF3C5, TPSD1, REC8, PCDHB1, NAALADL1, HHLA1, H2AP, DUSP28, PLA2G2E,
GRIA4, PLSCR2, RYR1, NTNG2, TRPC7, WNT7A, CAV3, NOSIP, EGR1, MYOZ3, PRRG3, OLFML2B, DYRK1B, IL12RB1, POU3F3, SGCG, RCVRN, GDF9, TRPC3, IL19, GRM6, NFKBIE, SYNGR4, OR7A17, GUCY1A2,
THSD4, APBA1, THRB, SCRT1, H4C7, EVC, EHMT1, SH2D3C, HTR1A, SEMA7A, CACNG1, HTR1B, PDE6B, RBBP5, OR10H3, OR2S2, GPR21, GRIN2D, ADGRB3, SPTLC2, OSGEPL1, GPR132, MEF2B, FFAR3, TRAIP,
MAP7, COLQ, ZNF132, GJA5, IKZF1, MRLN, GABRQ, OR5I1, CBL, MAP3K13, PKLR, ZNF821, APOBEC2, ZNF180, CATSPERG, POLE2, PARD6B, SOX17, TTC23, RAC2, ARHGEF38, TCP11, KCND2, FZD7, FNDC11,
OR2F1, KCNAB3, OR2H1, OVOL3, TNFRSF6B, FN3K, CFAP46, B3GNT4, RGSL1, MCPH1, HOXD3, GPR173, UBQLN3, PIK3R3, TEX13B, ABHD3, RAB3D, TANC2, TNFSF10, NHLH1, TSC1, UNC5B, SNX7, STXBP1, ASIC3,
ITIH1, CHRM2, NTSR2, AKAP3, MEPE, ZNF257, OMP, DGKG, RXFP3, ADRB2, PRAMEF13, TEX28, GFRA4, ZNF589, ZFP91, VPS53, ADAM11, NOS1AP, ASB1, APLNR, HOXB1, OR1F1, G6PC2, SSX5, CALY,
SLC8A1, OR3A1, ZKSCAN7, NECAB2, TACR3, CRYGA, NFKBIB, NFKB2, ASH1L, HCN4, NRDE2, GOLM1, LGSN, FOXN1, COL10A1, DBF4B, NME6, ADAM20, NPDC1, SIRT3, KRT37, PRKAG2, LNPEP, ADAM30, TRPM6,
LIMD2, SMAD3, C1QTNF3, CDH6, CLDN16, SLC6A13, PTPRT, RASL12, P2RY2, OR1G1, ANKRD37, RRH, TAS2R13, TIAM1, ARID5B, CSRNP3, EPHB2, ODAD2, PCDHA9, LALBA, PYGO1, HOXC5, CYP4F2, DCAF15, CCN4,
MBOAT7, TUBA3C, OXT, CASQ1, KCNA3, RPL3L, PGAM2, AMHR2, SLC35F6, FGF6, SOX1, RLBP1, JAG2, KCNV2, ARHGAP4, BMP10, EFCC1, ST7L, JAK3, KCNK13, IGF1, TNN, BMP8B, ZNF606, IKZF3,
HDGFL3, LRRC3, CACNB4, PGPEP1, PDE11A, COPZ2, TAF7L, SLC66A3, NEO1, TNFAIP8L2-SCNM1, RORC, B3GALT5, CCDC30, CSH2, SPIN2A, CHRM5, NRL, MARCHF8, IL22, ASIC4, OCM2, ACSBG2, PSG11, MSI1, MPIG6B,
ZNF510, BCAN, IRS4, CRIP2, RAB4A, MLF1, KCNMB3, PRKCE, GPR75, QPCTL, TPSG1, XK, ASCL3, CYCS, ZNF253, GATA1, COL4A1, SGPP1, MC3R, FAM110B, PLEKHG5, LOC128966601, GPR12, LHX3, RGS14,
C2CD2, SCN3B, ANKRD34C, ACHE, KIF26B, AQP6, DNAAF8, S100G, DRD2, SNAP25, PRR14, SLC35A3, SLC28A3, NR1H2, CLDN15, PARM1, RAB40A, ZNF79, GNAL, CAVIN3, EFNA2, KDM4D, MYT1L, KLK10, EFR3B,
VWA7, PRDM11, ZP2, ZNF208, RASSF7, CACNA1B, OR1D4, GPC1, CCNF, DNAH3, MEOX1, CACTIN, BPHL, PRSS50, SLC37A4, HID1, ZIC4, MAP2K2, GRIK3, FCRLB, KCNC1, GPR68, PLA2G3, FRAS1, FAABTP,
GAS1, LIMD1, MISP, CREB3L1, ZNF442, WRNIP1, MEF2C, GPR6, LYL1, LIM2, MYH7B, NPY4R2, KCNJ13, GUCY2F, HTR3A, CFAP74, RAPSN, KCNJ9, ASB4, BCO1, LRRC49, GRK4, MAGEC1, MAGEH1, TREH,
SPATA31A3, TBX5, ANKRD2, ABL2, TDRKH, PRDM5, TAC4, OR12D3, NME5, CRYBA2, PHAF1, BTN1A1, REM1, ZFP37, TAS2R16, LILRA5, GHRHR, HOXA10, BTNL3, TSNAXIP1, CETP, GPR31, DIRAS3, LGALS14, OR10H2,
CYTH4, DOLK, ZBTB6, ZNF91, RSPH6A, TFCP2L1, ANO2, PITX3, GALR3, CDKL2, FTL, ANAPC2, TRHR, SLC5A2, CHL1, ZNF506, PNMA8A, TAS2R3, CEACAM4, SPOUT1, SLC13A2, CLDN17, PRKX, GJD2, ADCYAP1R1,
ZNF507, ACRV1, GRM2, AANAT, RNF32, IL36RN, HERC6, FANCC, EMX1, ADAM29, GJB4, CBR3, PHKG1, CCDC57, HKDC1, PRLH, KIF24, GABRA4, LIFR, CRYBA1, SLC43A3, CASP10, FTCD, TUBA8, ALLC,
SGMS1, LOC124906748, ADRB1, CILP, HPX, SPTB, KCNC4, PHC3, AADAC, DRD5, SCN10A, PFKFB2, ST8SIA2, MEGF6, SP140, ERV3-1-ZNF117, PAGE4, CHRNB1, LGALS13, OPN1MW3, ARSF, ZNF675, KIF5C, TAAR2, RFX1,
ZNF549, NEFH, ZFR2, P2RY4, CPLANE2, SATB1, DNAH2, TRDN, FAM204A, MYO16, PKN1, KLK15, PKDREJ, ZNF235, PAPOLB, EHBP1L1, LHX5, ADAM17, PRND, HOXA2, CHST5, CRHR2, CDH15, IL36R, OR1E2,
PLEC, MEP1B, FOXE3, STAT2, SPATA6L, SLC9A3, JRK, SLC6A12, PRDM8, LIMK1, SIRT6, NPFF, CCR8, BPY2B, RFX4, ARMCX2, LUZP4, SYBU, BIK, ALOX12B, PDZD7, SHH, PLAAT1, CETN1, INSL6,
CNGA3, NLRP1, GRIP2, TEF, PRKN, PIM2, SCUBE2, KMT2D, ALPK3, COL18A1, DDX51, AICDA, CHRNA1, KLK14, SLC5A1, DCX, LSP1, GPR88, IL24, CCKAR, ZNF239, CLIP3, TMPRSS5, NMUR1, PITPNM3,
SOX18, LYZL6, MAP3K1, SLCO2A1, PDGFRB, RPGRIP1, PARP6, PXDNL, SSTR4, KIF5A, DCHS2, PML, DNMT3L, TAS2R9, SLC6A5, CA3, AQP7, ACKR2, SLC5A5, HIC1, CDY1, PLAC1, PRR36, PHEX, CLEC16A,
TSSK2, KCNH4, RRAGB, PRRX1, ALS2CL, NMNAT2, CAPN5, HYI, ZNF280B, DOK3, KLK6, SCN4A, PTGER1, GOLGA6B, OR2J3, CRB1, FOXD3, GRPR, ACVR2B, TAAR5, PSORS1C1, POMC, NFATC1, NXPH4, GTF2IRD2B,
FBXW10B, ADGRL3, DEFB126

Decreased expression (115):
- LDHD (lactate dehydrogenase D)
- SLC7A5 (solute carrier family 7 member 5)
- DERA (deoxyribose-phosphate aldolase)
- STX4 (syntaxin 4)
- TLR4 (toll like receptor 4)
- PIK3R4 (phosphoinositide-3-kinase regulatory subunit 4)
- SACM1L (SAC1 like phosphatidylinositide phosphatase)
- RBM15B (RNA binding motif protein 15B)
- ELAC2 (elaC ribonuclease Z 2)
- DPH2 (diphthamide biosynthesis 2)
- RPIA (ribose 5-phosphate isomerase A)
- ST6GALNAC2 (ST6 N-acetylgalactosaminide alpha-2,6-sialyltransferase 2)
- SCAND1 (SCAN domain containing 1)
- RPS4Y1 (ribosomal protein S4 Y-linked 1)
- ADI1 (acireductone dioxygenase 1)
- B4GAT1 (beta-1,4-glucuronyltransferase 1)
- COG4 (component of oligomeric golgi complex 4)
- HYOU1 (hypoxia up-regulated 1)
- IARS2 (isoleucyl-tRNA synthetase 2, mitochondrial)
- ABL1 (ABL proto-oncogene 1, non-receptor tyrosine kinase)
- PGM1 (phosphoglucomutase 1)
- CDKN1B (cyclin dependent kinase inhibitor 1B)
- TNFRSF21 (TNF receptor superfamily member 21)
- STAMBP (STAM binding protein)
- TMEM109 (transmembrane protein 109)
- CDC25B (cell division cycle 25B)
- ITGAE (integrin subunit alpha E)
- CENPB (centromere protein B)
- PCNA (proliferating cell nuclear antigen)
- C2CD5 (C2 calcium dependent domain containing 5)
- ACOT9 (acyl-CoA thioesterase 9)
- POGK (pogo transposable element derived with KRAB domain)
- SPAG4 (sperm associated antigen 4)
- ABCF3 (ATP binding cassette subfamily F member 3)
- KHDC4 (KH domain containing 4, pre-mRNA splicing factor)
- WASHC5 (WASH complex subunit 5)
- SLC25A13 (solute carrier family 25 member 13)
- PLK1 (polo like kinase 1)
- NCK2 (NCK adaptor protein 2)
- TMEM214 (transmembrane protein 214)
- CCND3 (cyclin D3)
- DUSP14 (dual specificity phosphatase 14)
- GTPBP8 (GTP binding protein 8)
- IDH1 (isocitrate dehydrogenase (NADP(+)) 1)
- PSMB8 (proteasome 20S subunit beta 8)
- AKR7A2 (aldo-keto reductase family 7 member A2)
- ZW10 (zw10 kinetochore protein)
- LRPAP1 (LDL receptor related protein associated protein 1)
- PCBD1 (pterin-4 alpha-carbinolamine dehydratase 1)
- NAE1 (NEDD8 activating enzyme E1 subunit 1)
- ICAM3 (intercellular adhesion molecule 3)
- WRAP73 (WD repeat containing, antisense to TP73)
- ATP6V1F (ATPase H+ transporting V1 subunit F)
- TARBP1 (tRNA guanosine 2 -O-methyltransferase TARBP1)
- VPS4A (vacuolar protein sorting 4 homolog A)
- MTFR1 (mitochondrial fission regulator 1)
- NISCH (nischarin)
- TRPC4AP (transient receptor potential cation channel subfamily C member 4 associated protein)
- PGAM4 (phosphoglycerate mutase family member 4)
- COPS6 (COP9 signalosome subunit 6)
- NDEL1 (nudE neurodevelopment protein 1 like 1)
- CMC2 (C-X9-C motif containing 2)
- BCL7B (BAF chromatin remodeling complex subunit BCL7B)
- PKIG (cAMP-dependent protein kinase inhibitor gamma)
- MTMR6 (myotubularin related protein 6)
- BTBD3 (BTB domain containing 3)
- PTPRK (protein tyrosine phosphatase receptor type K)
- MRPL34 (mitochondrial ribosomal protein L34)
- NLRP2B (NLR family pyrin domain containing 2B)
- FRS2 (fibroblast growth factor receptor substrate 2)
- COQ9 (coenzyme Q9)
- NEMF (nuclear export mediator factor)
- LOC124907782 (dual specificity protein phosphatase 22)
- YME1L1 (YME1 like 1 ATPase)
- UPF3B (UPF3B regulator of nonsense mediated mRNA decay)
- MANF (mesencephalic astrocyte derived neurotrophic factor)
- AACS (acetoacetyl-CoA synthetase)
- CHMP4B (charged multivesicular body protein 4B)
- CIAO2B (cytosolic iron-sulfur assembly component 2B)
- DECR1 (2,4-dienoyl-CoA reductase 1)
- PHKA1 (phosphorylase kinase regulatory subunit alpha 1)
- CPSF4 (cleavage and polyadenylation specific factor 4)
- TAF2 (TATA-box binding protein associated factor 2)
- KIFBP (kinesin family binding protein)
- ATP6V0B (ATPase H+ transporting V0 subunit b)
- PLEKHJ1 (pleckstrin homology domain containing J1)
- RALB (RAS like proto-oncogene B)
- PCID2 (PCI domain containing 2)
- ASCC1 (activating signal cointegrator 1 complex subunit 1)
- MRPS16 (mitochondrial ribosomal protein S16)
- SSH3 (slingshot protein phosphatase 3)
- TICAM1 (TIR domain containing adaptor molecule 1)
- THOC1 (THO complex subunit 1)
- PPIP5K1 (diphosphoinositol pentakisphosphate kinase 1)
- TMEM208 (transmembrane protein 208)
- ATAD2B (ATPase family AAA domain containing 2B)
- EDC4 (enhancer of mRNA decapping 4)
- ZDHHC7 (zDHHC palmitoyltransferase 7)
- USP36 (ubiquitin specific peptidase 36)
- PSMD2 (proteasome 26S subunit ubiquitin receptor, non-ATPase 2)
- CHUK (component of inhibitor of nuclear factor kappa B kinase complex)
- SLC5A6 (solute carrier family 5 member 6)
- PLOD3 (procollagen-lysine,2-oxoglutarate 5-dioxygenase 3)
- COL9A3 (collagen type IX alpha 3 chain)
- GBE1 (1,4-alpha-glucan branching enzyme 1)
- CHEK1 (checkpoint kinase 1)
- NNT (nicotinamide nucleotide transhydrogenase)
- GET1 (guided entry of tail-anchored proteins factor 1)
- S100A8 (S100 calcium binding protein A8)
- RAB5IF (RAB5 interacting factor)
- ECD (ecdysoneless cell cycle regulator)
- CMTR1 (cap methyltransferase 1)
- TLCD3A (TLC domain containing 3A)
- DFFA (DNA fragmentation factor subunit alpha)
- RHBDF2 (rhomboid 5 homolog 2)
